# FOXA1

Organism: Homo sapiens
Source: Harmonizome dataset CM4AI KOLF21J CRISPRi Gene Perturbation Atlas
Set type: gene perturbation
Association: gene-gene perturbation associations by differential expression of gene A following perturbation of gene B
Measurement: gene expression by RNA-seq

forkhead box A1. This gene encodes a member of the forkhead class of DNA-binding proteins. These hepatocyte nuclear factors are transcriptional activators for liver-specific transcripts such as albumin and transthyretin, and they also interact with chromatin. Similar family members in mice have roles in the regulation of metabolism and in the differentiation of the pancreas and liver. [provided by RefSeq, Jul 2008] (NCBI Entrez Gene Database, 3169)

Increased expression (265):
SPDYE11 BMP5 INSRR MRC1 C2orf78 STEAP4 RASAL3 EMCN ARMC12 PCMTD2 BMP3 PRR18 OC90 GMNC WNT8B SIM2 RFX6 MUC22 TLR6 KCNT1 ATOH1 GRM6 MS4A5 CD19 ACSL5
TMPRSS6 LY6G5C APOBEC3G PRAP1 CCER2 OR11G2 GLT6D1 SLX1B PIRT C4orf50 TMEM52B IRX1 IRX5 NLRP11 TSPAN1 TTR MMP12 ANGPTL5 RNF224 ANKK1 MS4A6E VTN ELAVL4 MTNR1B RXFP2
CTRC PCDHB10 CFAP99 SPINK1 CCDC17 SLC5A7 MED20 FER1L6 GJA3 TBX21 CD6 LURAP1L MYBPHL ALB CEMP1 FAM3D SRL RIMBP2 SFXN3 UROC1 TRIM74 BRINP3 BIRC7 C9orf152 CCT6B
CACNA1S KCNE4 CBLN3 OLIG3 PCDHGB3 PDZD9 APLN GJA10 AKR1D1 KCNJ9 PAX3 ZSWIM2 SLC16A6 CRX POTEE MEIOSIN COXFA4L3 TEX19 GRIN3B THBD PLA1A SFRP4 EGR2 C20orf144 KLK3
KCNN4 MUC16 DNAAF6 FBP1 CFAP107 GLYATL1B SULT2A1 SPINK9 PEAK3 COX6A2 CCDC27 IL9R OCM ZC3H12D CITED1 KCNA5 SPMIP1 LMX1B EOMES EVI2A SMIM39 GOLGA8K OR52N2 NMBR WASL-DT
AKAIN1 SERPINB5 CTSF CFAP97D2 SH2D1B C17orf113 MOBP ALDH3A1 NKX6-2 TEKT3 OPRM1 MAPK11 SLFN12L GGTA1 CHRFAM7A OR3A1 PNPLA1 LRRC36 ADGRF5 FBXO39 DBX2 ALOX5AP PIK3C2G ZAR1 SLITRK1
ABCA13 GBP6 OTOF LIMS3 MC5R C9orf50 GPRASP3 PCDHGB5 KLHL6 AQP8 EXTL1 KCNS1 KNCN EBLN1 AMIGO1 CLRN1 VXN CXCR5 CXCR2 EIF2S3B CCDC154 PLAAT2 ARHGAP20 GAB4 MINAR1
AQP7 IL4I1 HIGD1B H4C11 HTR1E PITPNM3 KLRF1 PCDHGB7 BLTP2 ANKRD18B NUP85 METTL13 COASY LCT TBC1D4 DGKI ACAA2 TCN2 SYT10 AKIP1 LACC1 MYO1H ECHS1 POLH IFT43
TSEN15 CMTR2 NDUFAF7 ZNF492 ATG16L2 UGT3A1 TBC1D17 ZNF821 RBP1 PLIN4 LDAH FHOD1 TP63 CAMKK1 CAPZB YPEL4 ZNF3 OAZ1 MTMR10 MTMR1 ARL9 AHR TOP2A SLC6A16 OMA1
CYRIA MTMR12 PIK3C2B DEPDC4 CWC25 AGBL1 XRCC3 MARCHF7 MYZAP TNFSF13B CCDC13 FNDC5 ACKR4 RAMP1 PPP1R3A MYH3 HUS1 SCAPER ZNF195 ZUP1 LRRC8A RRAGA KPNA4 RRP12 FBXO28
LRRC37A3 ZNF850 H3C8 MEX3A SSX2IP SLC15A1 PDE12 ZBED5 SCN11A MED25 EIF2AK4 TJP1 ST3GAL6 HEPHL1 AACS

Decreased expression (121):
LIMS2, SPRED3, MON1B, SLITRK3, PGBD4, RFX4, GPR162, CD200R1L, AXDND1, DDX4, ITPKA, PLGLB1, ANGPTL7, ANXA10, CALCA, TMEM184A, SLC4A9, GUCY2F, HRH4, ETV2, PODNL1, CHRNB2, VEGFB, FAM161B, WSCD2,
KCNJ4, ACSBG2, PROZ, ARG1, STKLD1, BNC1, LY6G6D, C10orf105, FAM186B, DOK7, TERF1, RGPD6, ELAVL3, SYNGR2, PIGBOS1, ALKBH7, PCOLCE, DNAJC12, ARL11, UFM1, OSBPL7, PHKA1, SCPEP1, NDUFS1, NACA,
FAM111A, CDK11B, AJUBA, SF3A1, H2BC14, RSF1, AR, EVC, CCDC158, CDH12, CCDC178, FAM78A, COQ3, NIBAN2, STARD4, UBE2E2, B3GNT5, POLA1, ZNG1A, NPIPB12, KLHL32, RPL6, ELF3, EHD2, NISCH,
HNRNPA0, HSP90AA1, RTN4R, LENG1, FGD4, SLC50A1, PDE6D, ZNF326, LPIN1, SNU13, SRPRB, CYP2S1, SAMD10, VSTM2B, B3GALNT2, TNFAIP2, LOXL1, MED6, ZNF579, HABP4, PSMC6, ZMYM2, NAA38, PFDN5, PAWR,
SMC4, ANO8, RNF207, SYT15B, ELFN1, ULBP3, SPNS2, RNASEL, ATP6V0A4, MEIOB, NLRP1, TTC17, BMPR1B, GADD45GIP1, IL12RB2, FNBP1, TNFRSF25, MMAA, SOD1, MTURN, ZNF181
